LJP009 HT29 24H-SYK-inhibitor-3.33
Homo sapiens, Enrichr library LINCS L1000 Chem Pert

Set type: genes differentially expressed after treatment with a drug or compound
Resource: https://clue.io/

Up-regulated or higher (48):
CELF2 BEX1 MICAL2 ANKRD10 RXYLT1 MFAP5 HLA-DQA1 SPINK1 NME5 GATA3 DCLK1 UBXN4 STK26 CDH3 CXADR LAPTM4B TFAP2A UGCG IGFBP7 POSTN LEF1 ABCC5 TYRP1 PTPRN2 PTPRM
DHDDS PHYH SMARCD3 MMP7 ASNS SESN1 FKBP1B WASHC4 KRT19 PIGG SULF1 MT1E FOS TCIM HACD1 IGHM ASS1 RBP1 PHGDH DNAJC10 QPCT TCEAL9 ADAM28

Down-regulated or lower (46):
SELENOP KRT14 PTN SLC2A1 LRRC17 CA2 COL6A1 PIP5K1B EGFR LOXL1 CD24 DLD MAL ACP3 AOC1 PDLIM1 PITX1 LGALS3 KYNU DMAC2L TCF4 CRYBG1 S100A8 CSGALNACT1 SORL1
CFD S100A9 HK1 RAPGEF5 CAV1 CXCL12 TIPARP PPP2R3C CARHSP1 SC5D SLC5A3 CEBPA PLAT AQP3 HBB SLC2A5 IL13RA2 JPT2 RGS2 ADIRF HCAR3
